# JTE 013

Organism: Homo sapiens
Source: Enrichr library Proteomics Drug Atlas 2023
Set type: proteins whose abundance changes after treatment with a compound
Resource: https://www.nature.com/articles/s41587-022-01539-0

Up-regulated or higher (146):
ABAT, ABHD17B, ABHD3, ACTB, ADCY10, ADGRF1, AIFM2, ALDH1A2, ALDH1A3, ALG8, ALK, ANAPC11, ANKRD40, ARMC7, B3GALNT1, B4GALNT1, B4GAT1, BCAR3, BCDIN3D, BRD3, CCDC9B, CCNE2, CD55, CELSR3, CTDNEP1,
CUL7, CYBA, CYP24A1, DCHS1, DCLRE1A, DENND4B, DHRS3, DIP2C, DSCAM, DUSP4, E2F2, EIF3C, EPOP, ETAA1, ETS2, FAM110C, FAM76A, FAM89A, FASTK, FBLIM1, FBXO44, FOSL1, GALNT5, GDF15, GKAP1,
GLI2, GPAT3, GPR180, GTF3A, GTPBP2, HMCN1, IFFO2, IFIT3, JUN, KCTD5, KLHL5, LARP6, MB21D2, MBP, MCF2L, MIIP, MINDY4, MPV17L2, MRNIP, MRPL52, MT1E, MT1X, MT2A, NAV3, NDUFA11,
NDUFA3, NIBAN1, NPRL3, NR1D2, ODC1, OIP5, OSTM1, OTUB2, PABPN1, PAQR7, PDGFA, PLA2G6, PPP4R4, PRAG1, PRKRIP1, PROSER3, PRRX2, PSEN2, PSMB9, PTPRB, RAD52, RBCK1, RBMXL2, RNF166, RNF41,
SAXO6, SEL1L3, SELENOK, SEMA7A, SERPING1, SETD3, SLC16A6, SLC20A1, SLC35F6, SLF1, SMAD3, SOCS7, STC2, STX1A, SUPT3H, SVIP, TAB3, TBP, TET2, TIGD1, TMEM106C, TMEM179B, TMEM200A, TMEM222, TNFRSF6B,
TRAF3, TRIB3, TRIM62, TRIM9, TTC17, ULBP1, UPP1, USPL1, WDR83, WWC3, ZBED2, ZC3H12C, ZFP36L1, ZFP90, ZMAT5, ZNF189, ZNF205, ZNF430, ZNF600, ZNRF2, ZSCAN26

Down-regulated or lower (148):
- DHRS2 (dehydrogenase/reductase 2)
- VSNL1 (visinin like 1)
- JAG1 (jagged canonical Notch ligand 1)
- POMGNT1 (protein O-linked mannose N-acetylglucosaminyltransferase 1 (beta 1,2-))
- TK2 (thymidine kinase 2)
- DBI (diazepam binding inhibitor, acyl-CoA binding protein)
- KALRN (kalirin RhoGEF kinase)
- PLEKHG2 (pleckstrin homology and RhoGEF domain containing G2)
- MYO15A (myosin XVA)
- DNAJC24 (DnaJ heat shock protein family (Hsp40) member C24)
- ELK4 (ETS transcription factor ELK4)
- TVP23C (trans-golgi network vesicle protein 23 homolog C)
- UBE2F (ubiquitin conjugating enzyme E2 F (putative))
- AKR1C3 (aldo-keto reductase family 1 member C3)
- XTBD1 (XRN2 binding domain containing 1)
- CNTNAP1 (contactin associated protein 1)
- ZNF469 (zinc finger protein 469)
- PCGF3 (polycomb group ring finger 3)
- ARID5B (AT-rich interaction domain 5B)
- TAPT1 (transmembrane anterior posterior transformation 1)
- GID4 (GID complex subunit 4 homolog)
- SLC5A3 (solute carrier family 5 member 3)
- CD320 (CD320 molecule)
- CLDN3 (claudin 3)
- HSPG2 (heparan sulfate proteoglycan 2)
- PFKFB1 (6-phosphofructo-2-kinase/fructose-2,6-biphosphatase 1)
- ZNRD2 (zinc ribbon domain containing 2)
- MTHFR (methylenetetrahydrofolate reductase)
- SLC29A2 (solute carrier family 29 member 2)
- FDFT1 (farnesyl-diphosphate farnesyltransferase 1)
- QSOX1 (quiescin sulfhydryl oxidase 1)
- BHLHE40 (basic helix-loop-helix family member e40)
- FGGY (FGGY carbohydrate kinase domain containing)
- EPHA1 (EPH receptor A1)
- FKBP2 (FKBP prolyl isomerase 2)
- SOX4 (SRY-box transcription factor 4)
- LGALSL (galectin like)
- SH2D5 (SH2 domain containing 5)
- DUSP6 (dual specificity phosphatase 6)
- SPIDR (scaffold protein involved in DNA repair)
- CRYBG2 (crystallin beta-gamma domain containing 2)
- LSM5 (LSM5 homolog, U6 small nuclear RNA and mRNA degradation associated)
- SLC25A36 (solute carrier family 25 member 36)
- ATP11A (ATPase phospholipid transporting 11A)
- CHCHD4 (coiled-coil-helix-coiled-coil-helix domain containing 4)
- ZMAT3 (zinc finger matrin-type 3)
- KITLG (KIT ligand)
- KDELR2 (KDEL endoplasmic reticulum protein retention receptor 2)
- PTAR1 (protein prenyltransferase alpha subunit repeat containing 1)
- LDLR (low density lipoprotein receptor)
- S100A2 (S100 calcium binding protein A2)
- TMCO6 (transmembrane and coiled-coil domains 6)
- NOVA1 (NOVA alternative splicing regulator 1)
- CRELD1 (CRELD disulfide isomerase 1)
- TSEN15 (tRNA splicing endonuclease subunit 15)
- SGK3 (serum/glucocorticoid regulated kinase family member 3)
- ZNF518B (zinc finger protein 518B)
- PLEKHH1 (pleckstrin homology, MyTH4 and FERM domain containing H1)
- CDKN1A (cyclin dependent kinase inhibitor 1A)
- SCD (stearoyl-CoA desaturase)
- SLC20A2 (solute carrier family 20 member 2)
- E2F1 (E2F transcription factor 1)
- CFAP47 (cilia and flagella associated protein 47)
- CALM2 (calmodulin 2)
- ACSM3 (acyl-CoA synthetase medium chain family member 3)
- EVL (Enah/Vasp-like)
- SS18 (SS18 subunit of BAF chromatin remodeling complex)
- CRABP2 (cellular retinoic acid binding protein 2)
- IRF5 (interferon regulatory factor 5)
- ADAT3 (adenosine deaminase tRNA specific 3)
- MXRA7 (matrix remodeling associated 7)
- METTL17 (methyltransferase like 17)
- NARF (nuclear prelamin A recognition factor)
- CD46 (CD46 molecule)
- PPTC7 (protein phosphatase targeting COQ7)
- ZC3H12A (zinc finger CCCH-type containing 12A)
- DPCD (deleted in primary ciliary dyskinesia homolog (mouse))
- TSPAN3 (tetraspanin 3)
- MIDN (midnolin)
- SNX21 (sorting nexin family member 21)
- UBE2G1 (ubiquitin conjugating enzyme E2 G1)
- SPICE1 (spindle and centriole associated protein 1)
- CHST7 (carbohydrate sulfotransferase 7)
- TMEM98 (transmembrane protein 98)
- SATB2 (SATB homeobox 2)
- FAM117B (family with sequence similarity 117 member B)
- FAM171A1 (family with sequence similarity 171 member A1)
- MYL9 (myosin light chain 9)
- PROS1 (protein S)
- AHR (aryl hydrocarbon receptor)
- MSMO1 (methylsterol monooxygenase 1)
- ESPN (espin)
- MCFD2 (multiple coagulation factor deficiency 2, ER cargo receptor complex subunit)
- IDI1 (isopentenyl-diphosphate delta isomerase 1)
- SLC37A4 (solute carrier family 37 member 4)
- MVK (mevalonate kinase)
- BLOC1S5 (biogenesis of lysosomal organelles complex 1 subunit 5)
- FTL (ferritin light chain)
- S100A5 (S100 calcium binding protein A5)
- LRRC20 (leucine rich repeat containing 20)
- PEF1 (penta-EF-hand domain containing 1)
- ANKS6 (ankyrin repeat and sterile alpha motif domain containing 6)
- CLSTN1 (calsyntenin 1)
- NUCB2 (nucleobindin 2)
- ARHGAP22 (Rho GTPase activating protein 22)
- PBLD (phenazine biosynthesis like protein domain containing)
- FAM193A (family with sequence similarity 193 member A)
- ZNF594 (zinc finger protein 594)
- FGB (fibrinogen beta chain)
- MEGF8 (multiple EGF like domains 8)
- ZFP36 (ZFP36 zinc finger CCCH-type)
- PAH (phenylalanine hydroxylase)
- TYMP (thymidine phosphorylase)
- IP6K2 (inositol hexakisphosphate kinase 2)
- KDM4B (lysine demethylase 4B)
- F10 (coagulation factor X)
- ENTR1 (endosome associated trafficking regulator 1)
- CA8 (carbonic anhydrase 8 (inactive))
- HEXD (hexosaminidase D)
- ELK3 (ETS transcription factor ELK3)
- HMGCS1 (3-hydroxy-3-methylglutaryl-CoA synthase 1)
- RNF185 (ring finger protein 185)
- SQLE (squalene epoxidase)
- ZBTB47 (zinc finger and BTB domain containing 47)
- GALT (galactose-1-phosphate uridylyltransferase)
- FXN (frataxin)
- TECPR1 (tectonin beta-propeller repeat containing 1)
- SH3BGRL (SH3 domain binding glutamate rich protein like)
- UQCRH (ubiquinol-cytochrome c reductase hinge protein)
- NEDD4 (NEDD4 E3 ubiquitin protein ligase)
- CMC1 (C-X9-C motif containing 1)
- PSAP (prosaposin)
- COMMD8 (COMM domain containing 8)
- CYTH3 (cytohesin 3)
- SLC1A3 (solute carrier family 1 member 3)
- VAV1 (vav guanine nucleotide exchange factor 1)
- PAIP2 (poly(A) binding protein interacting protein 2)
- KRT222 (keratin 222)
- TMEM51 (transmembrane protein 51)
- ARL16 (ARF like GTPase 16)
- FN1 (fibronectin 1)
- STARD4 (StAR related lipid transfer domain containing 4)
- MOCS1 (molybdenum cofactor synthesis 1)
- PFDN5 (prefoldin subunit 5)
- ZNF552 (zinc finger protein 552)
- CYTH2 (cytohesin 2)
- CKM (creatine kinase, M-type)
- S100A14 (S100 calcium binding protein A14)
